Gene set: LJP006 HA1E 24H-sorafenib-10
Species: Homo sapiens
Database: Enrichr library LINCS L1000 Chem Pert
Set type: genes differentially expressed after treatment with a drug or compound
Resource: https://clue.io/

Up-regulated or higher (119):
- RETREG1 (reticulophagy regulator 1)
- MRPS16 (mitochondrial ribosomal protein S16)
- CPT1A (carnitine palmitoyltransferase 1A)
- GDF15 (growth differentiation factor 15)
- PRUNE2 (prune homolog 2 with BCH domain)
- SQSTM1 (sequestosome 1)
- WARS1 (tryptophanyl-tRNA synthetase 1)
- ABHD6 (abhydrolase domain containing 6, acylglycerol lipase)
- YARS1 (tyrosyl-tRNA synthetase 1)
- OLFM1 (olfactomedin 1)
- MTHFD2 (methylenetetrahydrofolate dehydrogenase (NADP+ dependent) 2, methenyltetrahydrofolate cyclohydrolase)
- EIF2S2 (eukaryotic translation initiation factor 2 subunit beta)
- ADA2 (adenosine deaminase 2)
- RTN1 (reticulon 1)
- FCGBP (Fc gamma binding protein)
- BEX4 (brain expressed X-linked 4)
- XPOT (exportin for tRNA)
- TRIB3 (tribbles pseudokinase 3)
- TUBB2B (tubulin beta 2B class IIb)
- ACACB (acetyl-CoA carboxylase beta)
- PECR (peroxisomal trans-2-enoyl-CoA reductase)
- PHGDH (phosphoglycerate dehydrogenase)
- ECM1 (extracellular matrix protein 1)
- SCG5 (secretogranin V)
- MAN1C1 (mannosidase alpha class 1C member 1)
- IL6R (interleukin 6 receptor)
- SHMT2 (serine hydroxymethyltransferase 2)
- ISCU (iron-sulfur cluster assembly enzyme)
- RGCC (regulator of cell cycle)
- ARHGEF2 (Rho/Rac guanine nucleotide exchange factor 2)
- HERPUD1 (homocysteine inducible ER protein with ubiquitin like domain 1)
- CLDN7 (claudin 7)
- LAPTM5 (lysosomal protein transmembrane 5)
- POSTN (periostin)
- CD74 (CD74 molecule)
- IFRD1 (interferon related developmental regulator 1)
- ASS1 (argininosuccinate synthase 1)
- CTH (cystathionine gamma-lyase)
- CDKN1A (cyclin dependent kinase inhibitor 1A)
- HMOX1 (heme oxygenase 1)
- SLC1A4 (solute carrier family 1 member 4)
- TYROBP (transmembrane immune signaling adaptor TYROBP)
- GARS1 (glycyl-tRNA synthetase 1)
- PTN (pleiotrophin)
- PSAT1 (phosphoserine aminotransferase 1)
- HSPA9 (heat shock protein family A (Hsp70) member 9)
- CXCL14 (C-X-C motif chemokine ligand 14)
- COL8A2 (collagen type VIII alpha 2 chain)
- CTSD (cathepsin D)
- LAMP3 (lysosome associated membrane protein 3)
- FAR2 (fatty acyl-CoA reductase 2)
- PRKACB (protein kinase cAMP-activated catalytic subunit beta)
- DDIT3 (DNA damage inducible transcript 3)
- COL3A1 (collagen type III alpha 1 chain)
- VWA5A (von Willebrand factor A domain containing 5A)
- CEBPB (CCAAT enhancer binding protein beta)
- CEBPG (CCAAT enhancer binding protein gamma)
- CBS (cystathionine beta-synthase)
- ZNF331 (zinc finger protein 331)
- TSC22D3 (TSC22 domain family member 3)
- DDIT4 (DNA damage inducible transcript 4)
- MARS1 (methionyl-tRNA synthetase 1)
- CHAC1 (ChaC glutathione specific gamma-glutamylcyclotransferase 1)
- PDE4DIP (phosphodiesterase 4D interacting protein)
- SEL1L3 (SEL1L family member 3)
- RGS1 (regulator of G protein signaling 1)
- SAT1 (spermidine/spermine N1-acetyltransferase 1)
- ITM2A (integral membrane protein 2A)
- SPINT2 (serine peptidase inhibitor, Kunitz type 2)
- ADIRF (adipogenesis regulatory factor)
- FOLR1 (folate receptor alpha)
- HLA-DPA1 (major histocompatibility complex, class II, DP alpha 1)
- TCEA1 (transcription elongation factor A1)
- ABCG1 (ATP binding cassette subfamily G member 1)
- SLC3A2 (solute carrier family 3 member 2)
- RAP1GAP2 (RAP1 GTPase activating protein 2)
- YIPF6 (Yip1 domain family member 6)
- XBP1 (X-box binding protein 1)
- SNHG32 (small nucleolar RNA host gene 32)
- GAL (galanin and GMAP prepropeptide)
- CCPG1 (cell cycle progression 1)
- ASPN (asporin)
- CHI3L1 (chitinase 3 like 1)
- INHBE (inhibin subunit beta E)
- ASNS (asparagine synthetase (glutamine-hydrolyzing))
- ATF4 (activating transcription factor 4)
- STK10 (serine/threonine kinase 10)
- CARS1 (cysteinyl-tRNA synthetase 1)
- EIF4B (eukaryotic translation initiation factor 4B)
- GPM6B (glycoprotein M6B)
- ADGRG2 (adhesion G protein-coupled receptor G2)
- SARS1 (seryl-tRNA synthetase 1)
- IARS1 (isoleucyl-tRNA synthetase 1)
- PMAIP1 (phorbol-12-myristate-13-acetate-induced protein 1)
- THBS4 (thrombospondin 4)
- G0S2 (G0/G1 switch 2)
- CCND2 (cyclin D2)
- IRS2 (insulin receptor substrate 2)
- SLC38A1 (solute carrier family 38 member 1)
- MMP9 (matrix metallopeptidase 9)
- MOCOS (molybdenum cofactor sulfurase)
- IFITM3 (interferon induced transmembrane protein 3)
- SLC7A11 (solute carrier family 7 member 11)
- EIF4EBP1 (eukaryotic translation initiation factor 4E binding protein 1)
- ALAS1 (5'-aminolevulinate synthase 1)
- AARS1 (alanyl-tRNA synthetase 1)
- GADD45A (growth arrest and DNA damage inducible alpha)
- HLA-DRA (major histocompatibility complex, class II, DR alpha)
- IFITM2 (interferon induced transmembrane protein 2)
- ACSS3 (acyl-CoA synthetase short chain family member 3)
- CA1 (carbonic anhydrase 1)
- EDEM1 (ER degradation enhancing alpha-mannosidase like protein 1)
- A2M (alpha-2-macroglobulin)
- CA2 (carbonic anhydrase 2)
- SCG2 (secretogranin II)
- PCK2 (phosphoenolpyruvate carboxykinase 2, mitochondrial)
- ACP5 (acid phosphatase 5, tartrate resistant)
- DUSP6 (dual specificity phosphatase 6)
- PYCR1 (pyrroline-5-carboxylate reductase 1)

Down-regulated or lower (92):
ADAMTS1 ADD3 ADGRG1 AHNAK ALCAM ALDOC BNIP3 BNIP3L CCL2 CCNE2 CD9 CDC25B CDH3 CEACAM5 CLIC3 CSGALNACT1 CYTH1 DBI DCBLD2 DEPTOR DHCR24 DHCR7 DSP EFEMP1 EGR3
EPHA3 FAM162A FDFT1 FDPS FZD7 GABRE GATA6 GPRC5A H2BC12 H2BC12L H2BC5 HMG20B HMGCR HMGCS1 HOXA5 IDI1 IER3 IGFBP3 INSIG1 KLK11 KLK6 KRT6A KRT6B LDLR LGR4
LSS MAL MARCKSL1 MOK MSMO1 MYBL1 MYOF NOTCH2 NRIP1 NT5DC2 PGK1 PI3 PLEC PLOD2 PPL PRSS23 S100A10 S100A7 S100A9 SCD SEMA3C SFRP1 SGK1 SMAD3 SMS
SPINK5 SPRR1A SPRR1B SQLE STC1 TACSTD2 TBC1D9B TFPI TGFBR2 TGM2 TIPARP TM4SF1 TNS3 TUBB3 VEGFC WT1 ZMIZ1
